Set: CPC006 PC3 6H-pp-110-22.2
Species: Homo sapiens
Database: Enrichr library LINCS L1000 Chem Pert
Set type: genes differentially expressed after treatment with a drug or compound
Resource: https://clue.io/

Up-regulated or higher (120):
SEC61A2 DSP CALCRL H2BC8 RASSF2 CBX4 MMP1 DCAF11 CA4 TRAPPC3 RERGL IPPK KRT84 FAM182B ESM1 ZWINT NNT CA14 ZNF821 IFNGR1 MACIR BHLHE40 MARK1 ATP6V0E1 CDC42
CALY FUBP1 CHIC2 ARAP2 CLEC4A PRR14 ZNF79 HESX1 TCP11L1 ASCL3 MCM3 ANK1 CFAP410 IDUA MAPKAPK2 AMDHD2 FZD9 ANKRD2 CAV2 ZNHIT6 HOXB8 ZNF787 TBC1D31 NAV2 HS2ST1
ZNF783 TRAPPC10 VAV3 ITGB1BP1 CENPS CASC3 IDH3A WASHC3 ZSCAN5A LAG3 DUSP22 DST PGRMC1 CRYZ ALG12 ALDH9A1 SPICE1 FFAR2 ZSWIM1 GATA1 CRY2 ATF2 CTSL CAPN10 PLA2G2E
TFDP1 CEBPD AGPAT2 COX7A2 NPAS1 ADM CLDN18 ZWILCH AFF1 ALDH1L1 ITGBL1 ATF4 GET3 GPER1 CTNNAL1 EBP CD3E CTSE COL4A3 C1QA ANAPC5 CDV3 CHRNG ZNHIT3 ADORA3
COCH SNTB2 COMMD4 EGFR ZSCAN2 ELK4 SIGLEC7 SIGLEC8 CCDC40 MRPL24 C1QB FRMPD4 ZSCAN18 ANXA2P2 ATP6V0A1 EIF4G3 ATP6AP2 ILK PTMA OXSM

Down-regulated or lower (124):
- ABCF1 (ATP binding cassette subfamily F member 1)
- ABHD2 (abhydrolase domain containing 2, acylglycerol lipase)
- AFF2 (ALF transcription elongation factor 2)
- AFF3 (ALF transcription elongation factor 3)
- AGFG1 (ArfGAP with FG repeats 1)
- AGFG2 (ArfGAP with FG repeats 2)
- AGRP (agouti related neuropeptide)
- AIF1 (allograft inflammatory factor 1)
- AIM2 (absent in melanoma 2)
- AIP (AHR interacting HSP90 co-chaperone)
- AMZ2 (archaelysin family metallopeptidase 2)
- ANKRD36BP2 (ankyrin repeat domain 36B pseudogene 2)
- ANXA11 (annexin A11)
- AP2S1 (adaptor related protein complex 2 subunit sigma 1)
- APOC2 (apolipoprotein C2)
- ARFIP1 (ARF interacting protein 1)
- ARID5B (AT-rich interaction domain 5B)
- ASAP2 (ArfGAP with SH3 domain, ankyrin repeat and PH domain 2)
- ATP2B2 (ATPase plasma membrane Ca2+ transporting 2)
- BAGE (B melanoma antigen)
- BDH2 (3-hydroxybutyrate dehydrogenase 2)
- BLTP2 (bridge-like lipid transfer protein family member 2)
- BTC (betacellulin)
- BZW1 (basic leucine zipper and W2 domains 1)
- CASKIN2 (CASK interacting protein 2)
- CBR3 (carbonyl reductase 3)
- CCT8 (chaperonin containing TCP1 subunit 8)
- CDC7 (cell division cycle 7)
- CDC73 (cell division cycle 73)
- CDK10 (cyclin dependent kinase 10)
- CEP57 (centrosomal protein 57)
- CHI3L1 (chitinase 3 like 1)
- CLDN11 (claudin 11)
- CLDN7 (claudin 7)
- COBLL1 (cordon-bleu WH2 repeat protein like 1)
- COL6A1 (collagen type VI alpha 1 chain)
- CRYZL1 (crystallin zeta like 1)
- CSRNP2 (cysteine and serine rich nuclear protein 2)
- CSRP2 (cysteine and glycine rich protein 2)
- CYP27B1 (cytochrome P450 family 27 subfamily B member 1)
- DDX6 (DEAD-box helicase 6)
- DICER1 (dicer 1, ribonuclease III)
- DIO2 (iodothyronine deiodinase 2)
- DNPH1 (2'-deoxynucleoside 5'-phosphate N-hydrolase 1)
- DPP6 (dipeptidyl peptidase like 6)
- DRAM1 (DNA damage regulated autophagy modulator 1)
- DRC4 (dynein regulatory complex subunit 4)
- DSCC1 (DNA replication and sister chromatid cohesion 1)
- DSG2 (desmoglein 2)
- DYNLL1 (dynein light chain LC8-type 1)
- ECEL1 (endothelin converting enzyme like 1)
- ECM1 (extracellular matrix protein 1)
- EED (embryonic ectoderm development)
- EIF2B2 (eukaryotic translation initiation factor 2B subunit beta)
- EIF3M (eukaryotic translation initiation factor 3 subunit M)
- EIF4E2 (eukaryotic translation initiation factor 4E family member 2)
- ELOA (elongin A)
- EPO (erythropoietin)
- EXOSC2 (exosome component 2)
- FAT1 (FAT atypical cadherin 1)
- FBXO9 (F-box protein 9)
- FBXW10B (F-box and WD repeat domain containing 10B)
- FGFR2 (fibroblast growth factor receptor 2)
- FKBP4 (FKBP prolyl isomerase 4)
- FKBP8 (FKBP prolyl isomerase 8)
- FLNB (filamin B)
- FNBP1 (formin binding protein 1)
- FOXA2 (forkhead box A2)
- FOXO1 (forkhead box O1)
- FUBP3 (far upstream element binding protein 3)
- GABPB1 (GA binding protein transcription factor subunit beta 1)
- GABRE (gamma-aminobutyric acid type A receptor subunit epsilon)
- GABRQ (gamma-aminobutyric acid type A receptor subunit theta)
- GABRR2 (gamma-aminobutyric acid type A receptor subunit rho2)
- GAS7 (growth arrest specific 7)
- GDF10 (growth differentiation factor 10)
- GEMIN2 (gem nuclear organelle associated protein 2)
- GFRA2 (GDNF family receptor alpha 2)
- GGTLC2 (gamma-glutamyltransferase light chain 2)
- GNA12 (G protein subunit alpha 12)
- GNAS (GNAS complex locus)
- GPX7 (glutathione peroxidase 7)
- GRIA3 (glutamate ionotropic receptor AMPA type subunit 3)
- GRID2 (glutamate ionotropic receptor delta type subunit 2)
- GRM2 (glutamate metabotropic receptor 2)
- GUCY1A2 (guanylate cyclase 1 soluble subunit alpha 2)
- GYG2 (glycogenin 2)
- HERC6 (HECT and RLD domain containing E3 ubiquitin protein ligase family member 6)
- HGFAC (HGF activator)
- HLA-B (major histocompatibility complex, class I, B)
- HLA-DMA (major histocompatibility complex, class II, DM alpha)
- HOMER2 (homer scaffold protein 2)
- HTATSF1 (HIV-1 Tat specific factor 1)
- IFNA2 (interferon alpha 2)
- LINC00652 (long independently transcribed non-coding RNA 652)
- LIPA (lipase A, lysosomal acid type)
- LPGAT1 (lysophosphatidylglycerol acyltransferase 1)
- MAP2K2 (mitogen-activated protein kinase kinase 2)
- MEIS3P1 (Meis homeobox 3 pseudogene 1)
- MELK (maternal embryonic leucine zipper kinase)
- MRPL19 (mitochondrial ribosomal protein L19)
- MT1G (metallothionein 1G)
- MTMR7 (myotubularin related protein 7)
- NBR1 (NBR1 autophagy cargo receptor)
- NCK2 (NCK adaptor protein 2)
- NCR3 (natural cytotoxicity triggering receptor 3)
- NIPSNAP2 (nipsnap homolog 2)
- PAX8 (paired box 8)
- PRDX6 (peroxiredoxin 6)
- PTPRK (protein tyrosine phosphatase receptor type K)
- RC3H2 (ring finger and CCCH-type domains 2)
- REEP4 (receptor accessory protein 4)
- RFX5 (regulatory factor X5)
- RXYLT1 (ribitol xylosyltransferase 1)
- SCRN1 (secernin 1)
- SESN1 (sestrin 1)
- SH3BP5 (SH3 domain binding protein 5)
- TAFAZZIN (tafazzin, phospholipid-lysophospholipid transacylase)
- TENT4A (terminal nucleotidyltransferase 4A)
- TNIP1 (TNFAIP3 interacting protein 1)
- TRIM38 (tripartite motif containing 38)
- TRMT13 (tRNA methyltransferase 13)
- TSPOAP1 (TSPO associated protein 1)
- ZNF586 (zinc finger protein 586)
